# Ipriflavone

Organism: Homo sapiens
Source: Enrichr library LINCS L1000 Chem Pert Consensus Sigs
Set type: genes differentially expressed after treatment with a drug or compound
Resource: https://maayanlab.cloud/sigcom-lincs/#/Download

Up-regulated or higher (244):
ACTG2, ADGRE5, ADIRF, AHSP, AKR7A2, ALAS2, ALPL, APOA2, APOB, APOC2, AQP3, ARB2A, ARG1, ARNT2, ASNS, ATP2B1, ATP2B4, ATRAID, AZU1, BCHE, C3, CA2, CCN3, CCNB1, CD1C,
CD36, CDH19, CHEK2, CHI3L1, CHRNA3, CKS2, CLC, CLDN1, CNN1, CNOT7, COCH, COL1A2, COL4A5, COXFA4, CRABP1, CRIP1, CSGALNACT1, CTNNAL1, CTSC, CTSG, CXADR, CXCL14, CYP4B1, DEFA4, DHRS1,
DLGAP5, DRC9, DSP, DUT, E2F2, EAPP, EFHC1, EFNB3, EIF2S3, EIF3G, EIF5, EIF5A, ELF5, ENTPD1, F12, FBXL12, FGA, FGB, FGF13, FGG, FKBP3, FLG, FLOT2, FMO5, FOLR1,
FOXG1, GAP43, GATA2, GFOD1, GJA4, GOLGA5, GPM6B, GPX1, GRB7, GRIA2, GTF3A, HAL, HBD, HBZ, HCK, HEATR1, HMGB2, HMGCS2, HMMR, HPGD, HS3ST3A1, IFT25, IGFBP2, INTS3, ITGAM,
ITGB3, JAG1, KCTD12, KIF20A, KRT17, KRT19, KRT5, LAMC1, LGR5, LMO4, LRBA, LRIG1, LTBP1, LTF, LUM, LYPLA1, LYZ, MAB21L2, MAD2L1, MAPKAPK5, MCAM, MDFIC, MICAL2, MPO, MRTFB,
MS4A3, MYBPC1, MYLK, NCKAP1, NDUFB1, NEDD8, NELL2, NES, NKG7, NLGN4X, NLRP2, NSL1, NTS, NUDCD3, NUDT9, NXT2, OFD1, OLFML3, P2RY14, P4HA1, P4HTM, PAK1, PAQR6, PBK, PCGF2,
PDCD4, PDLIM1, PDLIM4, PEG10, PF4, PFDN5, PGAP3, PHOX2B, PLBD1, PLCG2, POLE2, PON3, POSTN, PPBP, PPOX, PPP3CA, PRG2, PRPH, PSMD10, PTGER3, PTK2, PTN, PTPRE, PTX3, PYCARD,
QDPR, RAD51AP1, RBX1, RELN, RGS4, RNASE2, RNASE3, S100P, SCGB1A1, SCRG1, SELENBP1, SELENOP, SEMA3C, SERPINA1, SERPINH1, SFRP1, SGCE, SIGLEC15, SLC25A14, SLC4A1, SLC5A6, SLC75A1, SLPI, SMC1A, SNCA,
SORBS2, SPIB, SPP1, SSR2, SST, ST6GALNAC2, STUB1, TACSTD2, TAGLN2, TARDBP, TARP, TCIM, TENT5A, TESC, TESMIN, TGFBI, TGFBR2, THAP12, THBD, TM4SF4, TMEM14B, TNC, TNKS, TOB1, TPST2,
TRAPPC3, TRIM29, TSPAN13, TTR, TUBB6, TXNDC9, TYROBP, TYRP1, UAP1, UBL5, UBQLN2, UGCG, USP7, VAMP8, WDTC1, WIF1, ZBTB18, ZNF266, ZNF395

Down-regulated or lower (247):
DAPK1, HLA-DRA, COL4A3, DUSP1, HSPB8, CD99, SFRP4, IFI44L, AIM2, APBB2, HIP1R, MX1, MUC1, GBP1, NMT1, GANAB, ACKR3, MBNL2, CYFIP2, PDLIM3, ADGRF5, SAMSN1, RGS17, USP18, TIMP3,
LOX, RGS16, HERC5, YTHDF1, HES1, STON1, RUBCN, CLEC2B, EEF1A2, ATF3, JUND, RTN3, IFI16, SNX7, ALDH1A1, BHMT2, ANPEP, ARPP19, SNX10, SPOCK1, KDM5D, BIRC3, ZMAT3, ABCC5, LPIN1,
CD96, ABHD2, ZNF706, SCG5, FAP, IFIT1, DSE, RBP4, IFI44, AEBP1, IRF7, MMP2, ISG20, GABARAPL1, ACAD8, PPP1R14B, WLS, INAVA, HTRA1, CDC20, RSAD2, SYNJ2, COTL1, SSH1, KYNU,
HIRA, TFPI, GSTM3, PPM1D, CD38, AUH, MACROD1, NFE2L2, MYO5A, MID1, PTHLH, PTTG1IP, GTPBP8, TNFRSF21, PLAAT3, PROM1, RHOBTB3, PRKX, CCDC86, TAP1, MGLL, RGS1, ESF1, IFI6, GALNT6,
SNAP25, CEMIP2, RPS6KA2, FADS1, ITSN1, TSPAN7, IFI27, CXCL11, GOLM1, ACOT9, GLB1L2, GNAI1, PITPNC1, SPINK2, PCNA, RHOH, PRRG4, BCR, MN1, ALDH4A1, TXNRD1, TLR4, IFIT5, SLC7A11, TACC1,
SSR3, SMPDL3A, GREB1, ZFPM2, CXCL1, MT2A, VANGL1, PLIN3, LIPG, CD55, CDC25B, TLK2, PXDN, TIPARP, TCF7L2, MTUS1, TPM4, PDLIM5, ANXA6, EPHB2, CXCL10, PHLDA1, CUX1, TMEM135, CASP10,
AHCYL1, HIP1, OPTN, P2RX5, ANGPTL2, C5AR1, SC5D, TNFSF4, LAMP3, AMOTL2, ASRGL1, TTC39A, EIF1AY, IER3, ALDH1A3, BAG3, KCNJ16, EPB41L3, CKM, CXCL13, FADS2, PLIN2, LCN2, CCDC92, C2CD2,
RPS4Y1, GPRC5A, RAD23B, ISG15, LY6E, NAV2, CREB1, RRAGC, ADM, STX3, DEPTOR, ABLIM1, RCBTB2, FOXJ3, ERAP2, FASN, DNAJB4, CLDN3, ZW10, CILP, PTGS2, SLC6A8, CXCL3, EGFL6, FHL1,
BAX, G6PD, ZEB1, VAT1, RETSAT, PPP1R1A, PDE8A, GALNT14, STK38, AOX1, FBN1, LAMB1, STAP2, MCOLN1, MLLT11, AKR1C3, VNN1, KMT2A, RFTN1, MAP7, GMPR, EGR1, TAOK3, ATP6V1D, GSTA4,
PDGFRL, RARRES2, PPP2R1B, TKT, KLF11, SOAT1, VLDLR, OAS3, SMAD3, TFAP2A, OLFM1, TBC1D9B, HTATIP2, SMAD7, WWC3, IFIT3, GLUL, RHOB, NEFH, DUSP4, CRK, TPD52
